Prostate Organoid Culture Foxa1 GSE128666 3
Mus musculus, Enrichr library RNAseq Automatic GEO Signatures Mouse

Study: GSE128666
Set type: genes differentially expressed between conditions of a GEO RNA-seq study

Up-regulated or higher (250):
9930111J21Rik2, Abcb5, Abcd4, Abhd12, Abhd5, AC133103.1, AC168977.1, Adcy7, Adgrg7, Ak1, Aldh3b2, Amotl1, Anapc2, Ankrd22, Anxa8, Arap2, Dok1, Ass1, Atf2, Atg3, Bcl11b, Bcl2l11, Bhlhb9, Bhlhe41, Bmyc,
Ca5b, Cachd1, Card19, Carhsp1, Cast, Cd109, Cd151, Cerk, Cgnl1, Chm, Chn2, Chrd, Chst3, Cib2, Clca2, Cldnd1, Clic3, Clic4, Col8a1, Cpe, Cpox, Cpt1a, Crocc2, Csta1, Cttnbp2,
Cyp4f39, Cysrt1, Dach2, Def8, Defb2, Depdc7, Dgat2, Dgka, Dlgap4, Dmkn, Dok4, Dse, Dsg3, Duox1, Efhd2, Ehd2, Ehd4, Eif1ad3, Eif1ad7, Emp2, Emp3, Eogt, Epha3, Ephb2, Esd,
Fam167a, Fxyd4, Fyb2, Ggta1, Glis2, Gm14326, Gm14419, Gm15280, Gna15, Gnai2, Gnas, Gnb1, Golga2, Golga7b, Gpr20, Gsdmd, Gsn, Gsta3, Hacd2, Hacd4, Hcfc1r1, Hook1, Hspb1, Htra1, Htra2,
Dap, Iffo2, Igfbp7, Igsf8, Il4ra, Itgb1, Katnbl1, Kazn, Kcnk7, Klhl18, Klk1b21, Klk8, Krt13, Krt16, Krt76, Krt84, Krtdap, Lce1g, Ldhd, Lgals7, Lmo1, Lrrc42, Lrrc8a, Lsm14b, Ly6a,
Lzts1, Mal, Mall, Map3k6, Mapk1, Mapkapk3, Mdfic, Mgam, Mindy3, Misp, Mllt10, Mmp28, Mmp7, Morc3, Mvp, Myzap, Naa20, Nav2, Ncs1, Nebl, Net1, Nfe2l2, Nipal4, Nit2, Ntmt1,
Odaph, Osbpl2, Otop1, Pard6g, Pcbp3, Pcdh7, Pid1, Pim1, Pkhd1, Pla1a, Plcg1, Plekha3, Plekho2, Pmepa1, Pnpla3, Popdc3, Ppp1r18, Prag1, Cap1, Ptges2, Ptgs1, Ptpn1, Ptrh1, Pycard, Rab11fip5,
Rab38, Ralgds, Rgs10, Rgs12, Rnf186, Rnf24, RP24-560O24.2, Rps6ka4, Runx3, Rxra, Sash3, Sbsn, Sema4d, Septin5, Septin8, Sh3bgrl3, Sipa1, Slc22a15, Slc23a4, Slc24a3, Gda, Slc28a3, Slc44a4, Slc7a11, Slc9a4,
Slco5a1, Slpi, Socs6, Sp110, Sp140l2, Spink5, Srxn1, Stab1, Stfa3, Stim1, Stom, Stra6, Suox, Susd2, Sytl1, Tcp11l1, Tesk2, Tfe3, Tgfb1, Thsd7a, Timp1, Tmem43, Tmem45a, Tmem50b, Tmie,
Tmprss11e, Tmprss4, Tnfsf4, Tnk2, Tpcn1, Tpst2, Trim29, Trp53i11, Tsku, Ttpal, Ugt1a8, Uprt, Usp8, Vav2, Vav3, Vil1, Wnt10a, Wnt4, Wnt9a, Xk, Xpnpep2, Yars1, Ywhaq-ps1, Zfp385a, Zfp971

Down-regulated or lower (250):
B3glct Cdkl5 Spata6 Tob1 Lrig1 Akap19 Ddx3y Plpp6 Vldlr Sema3e Ivns1abp Mapre2 Sdc2 Spdef Stox2 Slc36a1 Zswim5 Zfp612 Arfgef3 Decr2 Tlcd4 Sntb1 Tent5a Atp8a1 Cacna2d1
Anp32a BB114814 Prdx4 Unc5b Tdp2 Pm20d2 Msra Capn6 Eif2s3y Gm7694 Kctd17 Ccdc166 Zfp667 Atxn7l1 Dnajc22 Ccdc125 Ptprk Nostrin Dbt Dtna Rbpms Pik3r3 D630039A03Rik Tspan13 Oas1f
Ranbp6 Golm2 Ica1 Pitx2 Ppa2 Hdx Appl2 Abcb9 Zfp870 Disp1 Ngfr Homer2 Asph Meis1 Rab17 Chpt1 P2rx4 Msi2 Greb1l Gm10297 Agmo Rnf130 Tet1 Zcwpw1 Arsg
Fut1 Pgap4 Nos1ap Zdhhc14 Gca Spats2l Six1 Emx2 Kctd3 Btn2a2 Lpar1 Cpq Peli1 Atp1b1 Hectd2 Retreg1 Rasef Slc16a7 Fam3d Pwwp3b Sec14l1 Dagla Plcb4 Rims2 Nkx3-1
Pdgfra Fzd3 Nr2f1 Dram2 Akap17b Slc44a3 Reps2 Gne Arhgef38 Hif1a Pxylp1 Prokr1 Ing3 Sorbs3 Stag3 Fndc1 Peg12 Rundc1 Fam216a Ldlrad3 Nrk Kitl Hdgfl3 Zdhhc23 Grb14
Smyd2 Cdx2 Faxc Klhl23 Snx24 Epdr1 Mfge8 Klhdc2 Ptgr1 Tox3 Zbtb10 Tln2 Gspt2 Cdcp3 Ctdspl Shisa2 Poglut3 Angel2 Tmlhe Ppargc1a Socs2 Cand2 Zfp275 Mboat2 Slit2
Acsm3 Aldh5a1 Syt7 Tbc1d30 Itm2a Fsd1l Klhl13 Sytl4 Sorbs1 Nap1l3 Pde5a Clmn Tlcd3a Gkap1 Nup210 Ttpa Zfp386 Zfp518b F2r Rps6ka6 Galnt5 Fermt2 Nefh Pdzd2 Slc72a1
Sh2d4b Enho Fut8 Fchsd2 Sox5 Osgin2 Msl3l2 Fyn Zfp57 Gnai1 Cep126 Unc13b Papss2 Tcf7l1 Plagl1 C1qtnf6 Entpd4b Slco4c1 Pik3cg Ccdc149 Tcf24 Rbm12b1 Thnsl2 Bkgd Eml5
Yipf6 Nudt19 Ncbp3 Chchd10 Ptgr3 Entpd4 Bche Epop Cldn10 Uty Epg5 Cyp2f2 Fbxo21 Itih2 Slc39a10 Nadk2 Serf1 Dach1 Abca3 Tex15 Rasip1 Myh10 Gal3st1 Mrpl50 Dock4
Fcamr Rhoj Zfp422 Prss16 Decr1 Catsperd Lrrc8b Tm9sf3 Ptpn14 Osbpl6 Sidt1 B3gnt5 Rap1gap2 Trim2 Nectin3 Tom1l1 Exoc6 Rasl11a Uqcr10 P2rx7 Kctd12 Agl Zfp976 Slc35a3 Stc2
